Organism: Homo sapiens
Source: Enrichr library LINCS L1000 Chem Pert
Set type: genes differentially expressed after treatment with a drug or compound
Resource: https://clue.io/

Up-regulated or higher (89):
- HAVCR1 (hepatitis A virus cellular receptor 1)
- GDI2 (GDP dissociation inhibitor 2)
- ASRGL1 (asparaginase and isoaspartyl peptidase 1)
- KCNMA1 (potassium calcium-activated channel subfamily M alpha 1)
- CD86 (CD86 molecule)
- AKIRIN2-AS1
- RIMS2 (regulating synaptic membrane exocytosis 2)
- KIF5C (kinesin family member 5C)
- EML3 (EMAP like 3)
- JUN (Jun proto-oncogene, AP-1 transcription factor subunit)
- HNRNPH2 (heterogeneous nuclear ribonucleoprotein H2)
- SLC30A10 (solute carrier family 30 member 10)
- CACYBP (calcyclin binding protein)
- PDK3 (pyruvate dehydrogenase kinase 3)
- BGN (biglycan)
- ACO2 (aconitase 2)
- CLN5 (CLN5 lysosomal BMP synthase)
- LOC440792
- COL1A1 (collagen type I alpha 1 chain)
- INVS (inversin)
- CRLF2 (cytokine receptor like factor 2)
- BNC2 (basonuclin zinc finger protein 2)
- BICD2 (BICD cargo adaptor 2)
- EPS8L1 (EPS8 signaling adaptor L1)
- CAPZA2 (capping actin protein of muscle Z-line subunit alpha 2)
- CCL25 (C-C motif chemokine ligand 25)
- HSP90B1 (heat shock protein 90 beta family member 1)
- CRYGB (crystallin gamma B)
- CRYGC (crystallin gamma C)
- PCDH7 (protocadherin 7)
- TBC1D1 (TBC1 domain family member 1)
- DSG2 (desmoglein 2)
- HEMK1 (HemK methyltransferase 1, mitochondrial release factors N(5)-glutamine)
- PRKAG2 (protein kinase AMP-activated non-catalytic subunit gamma 2)
- DRAM1 (DNA damage regulated autophagy modulator 1)
- COLGALT2 (collagen beta(1-O)galactosyltransferase 2)
- GMPPA (GDP-mannose pyrophosphorylase A)
- BSPRY (B-box and SPRY domain containing)
- PHGDH (phosphoglycerate dehydrogenase)
- PAK4 (p21 (RAC1) activated kinase 4)
- COQ8A (coenzyme Q8A)
- ADAM10 (ADAM metallopeptidase domain 10)
- MYO1F (myosin IF)
- ARHGAP28 (Rho GTPase activating protein 28)
- BAP1 (BRCA1 associated deubiquitinase 1)
- FKBP1A (FKBP prolyl isomerase 1A)
- ERLIN1 (ER lipid raft associated 1)
- YJU2 (YJU2 splicing factor homolog)
- CYP2J2 (cytochrome P450 family 2 subfamily J member 2)
- SH3BP5 (SH3 domain binding protein 5)
- ATP11B (ATPase phospholipid transporting 11B (putative))
- DKK3 (dickkopf Wnt signaling pathway inhibitor 3)
- CSHL1 (chorionic somatomammotropin hormone like 1)
- EDEM3 (ER degradation enhancing alpha-mannosidase like protein 3)
- GNAS (GNAS complex locus)
- DICER1 (dicer 1, ribonuclease III)
- CCND3 (cyclin D3)
- SYNGR3 (synaptogyrin 3)
- CD40 (CD40 molecule)
- GAS2 (growth arrest specific 2)
- CAD (carbamoyl-phosphate synthetase 2, aspartate transcarbamylase, and dihydroorotase)
- PAPPA2 (pappalysin 2)
- AK2 (adenylate kinase 2)
- PTK2B (protein tyrosine kinase 2 beta)
- ADRA1A (adrenoceptor alpha 1A)
- CROCC (ciliary rootlet coiled-coil, rootletin)
- ADH5 (alcohol dehydrogenase 5 (class III), chi polypeptide)
- C5 (complement C5)
- PSME4 (proteasome activator subunit 4)
- BATF (basic leucine zipper ATF-like transcription factor)
- MELK (maternal embryonic leucine zipper kinase)
- CDHR1 (cadherin related family member 1)
- LOXL1 (lysyl oxidase like 1)
- AKR1A1 (aldo-keto reductase family 1 member A1)
- NREP (neuronal regeneration related protein)
- CYLD (CYLD lysine 63 deubiquitinase)
- AKAP1 (A-kinase anchoring protein 1)
- DNASE1L1 (deoxyribonuclease 1 like 1)
- ASXL2 (ASXL transcriptional regulator 2)
- KIRREL1 (kirre like nephrin family adhesion molecule 1)
- SZRD1 (SUZ RNA binding domain containing 1)
- PKP3 (plakophilin 3)
- SLC5A6 (solute carrier family 5 member 6)
- FN1 (fibronectin 1)
- ZNF783 (zinc finger protein 783)
- TFDP2 (transcription factor Dp-2)
- CNPPD1 (cyclin Pas1/PHO80 domain containing 1)
- APBA1 (amyloid beta precursor protein binding family A member 1)
- ITGB3 (integrin subunit beta 3)

Down-regulated or lower (45):
ABCC6, ACTL7A, ADGRB1, ADGRE5, ALCAM, APOC4, ASGR2, ATF4, BAHD1, BECN1, BRCA2, CACNA1I, CCL22, CDH2, CDK10, CHL1, CHRNA5, CLUL1, CPSF7, CYP1A1, DOCK9, DPT, DRAP1, EBP, ECEL1,
EGFR, FH, GALE, GAR1, GGCX, GTF2E2, H2BC8, HLA-F-AS1, ICAM3, IL6ST, KRT31, MAPKBP1, PDE4DIP, PLSCR1, PTPN12, RAP1GAP, SATB1, SGF29, WNT7A, WSB2

Gene list: CPC014 HEPG2 6H-r2146-10.0
